Nafamostat (mesylate)_C-33 A
Homo sapiens, Harmonizome dataset Tahoe Therapeutics Tahoe 100M Perturbation Atlas

Nafamostat (mesylate) perturbation in C-33 A cell line (Tahoe Therapeutics)

Set type: drug perturbation
Association: gene-drug perturbation associations by differential expression of gene following drug perturbation
Measurement: gene expression by RNA-seq

Increased expression (100):
- RAD51B (RAD51 paralog B)
- RPL4 (ribosomal protein L4)
- CTNNA3 (catenin alpha 3)
- CADM2 (cell adhesion molecule 2)
- NPAS3 (neuronal PAS domain protein 3)
- SLIT2 (slit guidance ligand 2)
- RPS2 (ribosomal protein S2)
- ERBB4 (erb-b2 receptor tyrosine kinase 4)
- GRID2 (glutamate ionotropic receptor delta type subunit 2)
- IMMP2L (inner mitochondrial membrane peptidase subunit 2)
- PDE4D (phosphodiesterase 4D)
- SOX5 (SRY-box transcription factor 5)
- ZFP36L1 (ZFP36 like 1 zinc finger CCCH-type)
- AKAP12 (A-kinase anchoring protein 12)
- LRBA (LPS responsive beige-like anchor protein)
- BCLAF1 (BCL2 associated transcription factor 1)
- AKAP9 (A-kinase anchoring protein 9)
- DST (dystonin)
- EGR1 (early growth response 1)
- ANKS1B (ankyrin repeat and sterile alpha motif domain containing 1B)
- EFNA5 (ephrin A5)
- CENPF (centromere protein F)
- NR2F1 (nuclear receptor subfamily 2 group F member 1)
- STAT1 (signal transducer and activator of transcription 1)
- RPS18 (ribosomal protein S18)
- ATG10 (autophagy related 10)
- PRRC2C (proline rich coiled-coil 2C)
- PDE10A (phosphodiesterase 10A)
- GOLGA4 (golgin A4)
- PNN (pinin, desmosome associated protein)
- CDH18 (cadherin 18)
- ASPH (aspartate beta-hydroxylase)
- SEMA3D (semaphorin 3D)
- TBC1D5 (TBC1 domain family member 5)
- PARP14 (poly(ADP-ribose) polymerase family member 14)
- SRRM2 (serine/arginine repetitive matrix 2)
- SET (SET nuclear proto-oncogene)
- RPL17-C18orf32 (RPL17-C18orf32 readthrough)
- IFI6 (interferon alpha inducible protein 6)
- EIF1 (eukaryotic translation initiation factor 1)
- CD55 (CD55 molecule (Cromer blood group))
- NEBL (nebulette)
- PRP4K (pre-mRNA processing factor kinase PRP4K)
- PSD3 (pleckstrin and Sec7 domain containing 3)
- GCC2 (GRIP and coiled-coil domain containing 2)
- FTH1 (ferritin heavy chain 1)
- TMSB4X (thymosin beta 4 X-linked)
- EIF4G1 (eukaryotic translation initiation factor 4 gamma 1)
- TPM3 (tropomyosin 3)
- CCSER1 (coiled-coil serine rich protein 1)
- PRRC2A (proline rich coiled-coil 2A)
- VPS13C (vacuolar protein sorting 13 homolog C)
- SDK1 (sidekick cell adhesion molecule 1)
- OSMR (oncostatin M receptor)
- ITSN1 (intersectin 1)
- MTHFD1L (methylenetetrahydrofolate dehydrogenase (NADP+ dependent) 1 like)
- HMGN2 (high mobility group nucleosomal binding domain 2)
- N4BP2L2 (NEDD4 binding protein 2 like 2)
- CALD1 (caldesmon 1)
- ALMS1 (ALMS1 centrosome and basal body associated protein)
- KLF7 (KLF transcription factor 7)
- LRRTM4 (leucine rich repeat transmembrane neuronal 4)
- FHIT (fragile histidine triad diadenosine triphosphatase)
- HHIP (hedgehog interacting protein)
- ZNF146 (zinc finger protein 146)
- RBM39 (RNA binding motif protein 39)
- PHF14 (PHD finger protein 14)
- EXOC4 (exocyst complex component 4)
- RBM25 (RNA binding motif protein 25)
- IWS1 (interacts with SUPT6H, CTD assembly factor 1)
- LUC7L3 (LUC7 like 3 pre-mRNA splicing factor)
- MBD5 (methyl-CpG binding domain protein 5)
- MCTP1 (multiple C2 and transmembrane domain containing 1)
- MAML2 (mastermind like transcriptional coactivator 2)
- SLF1 (SMC5/6 complex localization factor 1)
- ITGB3BP (integrin subunit beta 3 binding protein)
- KDM6B (lysine demethylase 6B)
- SMC1A (structural maintenance of chromosomes 1A)
- DYNC2H1 (dynein cytoplasmic 2 heavy chain 1)
- MON2 (MON2 regulator of endosome-to-Golgi trafficking)
- SRSF11 (serine and arginine rich splicing factor 11)
- ARGLU1 (arginine and glutamate rich 1)
- ZSCAN5A (zinc finger and SCAN domain containing 5A)
- RB1CC1 (RB1 inducible coiled-coil 1)
- WDR43 (WD repeat domain 43)
- ANKRD36 (ankyrin repeat domain 36)
- YARS1 (tyrosyl-tRNA synthetase 1)
- ICE1 (interactor of little elongation complex ELL subunit 1)
- PRELID2 (PRELI domain containing 2)
- PRRC2B (proline rich coiled-coil 2B)
- DNMT1 (DNA methyltransferase 1)
- ANKRD26 (ankyrin repeat domain 26)
- PUDP (pseudouridine 5'-phosphatase)
- ATP5ME (ATP synthase membrane subunit e)
- EIF5B (eukaryotic translation initiation factor 5B)
- LMO7 (LIM domain 7)
- ANK2 (ankyrin 2)
- SP100 (SP100 nuclear body protein)
- TBC1D32 (TBC1 domain family member 32)
- HLA-A (major histocompatibility complex, class I, A)

Decreased expression (100):
GAPDH, ACTG1, LDHA, SCD, UBC, P4HA1, RPL11, ERO1A, UBR5, KDM3A, WDR45B, APBB2, RPS11, DEK, RPLP0, RPS21, FAM162A, GNB1, RBPJ, RPL28, PGK1, NFIA, GNAS, TAOK1, RPS24,
PRKDC, EEF2, PTGES3, TMSB10, DNAJC1, RLF, VDAC1, RPL7A, ENAH, SOX4, TPD52, RPL8, RHOA, ACACA, NUCKS1, SETD5, HNRNPU, PTMA, EIF4A1, JMJD1C, LOC112694756, ANKRD17, PABPC1, UBE2V1, CCNI,
RPS29, HNRNPD, RPS15, BMPR1A, CCDC47, ARFGEF3, RPS8, PARD3, CTNNA2, HNRNPA2B1, PKM, RPS27A, RAP1B, YWHAE, BRWD1, SRPK2, ARID2, RPL19, NCOR1, APP, MKLN1, DDX5, ARID4B, FNBP1L, PEG10,
TTC3, ADNP, MAP3K2, RPL38, CBL, SPDYA, PPP1CC, EIF4G2, RPL36A, NFAT5, USP9X, GLG1, RPS19, TENM3, IGF2BP3, CELF2, S100A9, PIK3C2A, ITGB1, CALU, UBE2K, RERE, ENO1, BMPR2, AUTS2
